Organism: Homo sapiens
Source: Harmonizome dataset Tahoe Therapeutics Tahoe 100M Perturbation Atlas
Set type: drug perturbation
Association: gene-drug perturbation associations by differential expression of gene following drug perturbation
Measurement: gene expression by RNA-seq

Increased expression (100):
GPRC5A, GBE1, SCD, TM4SF1, CANX, ERRFI1, TXNRD1, HSP90B1, FMNL2, RERE, EZR, HDAC9, RAI1, EEF2, IGF2BP3, BNIP3L, CALR, HSP90AB1, MINDY2, HNRNPA2B1, HNRNPU, ASAP1, AGAP1, SQSTM1, HIVEP3,
FNIP1, BCAR3, PABPC1, LOXL2, CSNK1A1, MYH9, RUNX1, ESYT2, YEATS2, MBNL2, TSC22D1, RAD51B, ENO1, HERC4, NDRG1, DENND1A, SMAD3, KDM4B, YWHAG, HSPA9, ARRDC3, IMMP2L, GNPDA1, KCNMA1, DYNC1H1,
MCL1, ADAM10, P4HB, GSK3B, CLTC, TRIO, ITGB1, USP9X, GLG1, DSCAM, SPTAN1, MYOF, DLG1, NFAT5, EXOC4, PLK2, CLIP2, APP, UPP1, SBF2, ASAP2, KCMF1, RAPGEF6, SDK1, NAV2,
MACF1, SMYD3, SOD2, XPO1, SLCO1B3, NAMPT, PDE8A, VCL, GIGYF2, PIAS2, PTK2, MCTP1, USP34, SBNO1, KDM2A, AMBRA1, PGK1, ZNF292, OGT, IGF1R, CCDC47, AFF4, NPM1, GCNT2, LPP

Decreased expression (100):
VIM SEMA3A MT2A HSPA5 RPS6 RPL35A ACTG1 POTEF TMSB10 HSP90AA1 RAB27B MT1X RPS24 PTMA RPL37 TMSB4X FTH1 RPS8 EIF5B RPL9 RPS19 TAF1D HLA-B RPLP1 PLIN2
CXCL8 KLF6 TP63 RPL26 RPS12 GAPDH RPL19 WSB1 SERPINA3 RPLP2 ERC2 SEMA3C RSRC2 EIF4G2 RPS25 RPS23 VDAC1 RPL36 RPL37A H1-0 CADM2 RASSF8 RAP2B PSMD14 HMGA1
DST HMGB1 TAPBP WDR43 TLK1 IARS1 DHX9 CD44 TFPI RGS4 RPS11 RPL34 URI1 NPR2 PHLDA1 NFKBIA RPS28 NEMF EEF1B2 HLA-A RPS4X RPS14 RPL17-C18orf32 RPS27A RPL27
ZC3H15 RPL36A SMURF1 RPL23 ASPM SLC16A1 COL5A2 RPL12 LOC102724023 NOP58 EIF1AX CALM1 RPS21 DEK RPL35 CFAP299 DDX18 DNAJC2 TUBB4B BRD4 RPL31 RBM25 GPAT3 YBX1 DNMT1

Gene set: Pioglitazone_MIA PaCa-2
Pioglitazone perturbation in MIA PaCa-2 cell line (Tahoe Therapeutics)
